14d ETH
Rattus norvegicus, Enrichr library TG GATES 2020

Set type: genes differentially expressed in rat or human cells and tissues after a compound
Resource: https://toxico.nibiohn.go.jp/english/

Genes (1729):
2610008E11Rikl, A26C2, A2ml1, Aadac, Aadat, Aarsd1, Abat, Abca8, Abca8a, Abcb1a, Abcc2, Abcc3, Abcc4, Abcc6, Abcc8, Abcc9, Abhd1, Abhd11, Abhd15, Abhd2, Abi3bp, Ablim1, Ablim3, Abracl, Abtb3,
Acad10, Acadm, Acads, Acadsb, Acat2, Dap, Acbd4, Acbd6, Acer3, Ackr4, Aco1, Acot1, Acot2, Acot3, Acot4, Acot9, Acox2, Acox3, Acp3, Acsl3, Actg1, Acy3, Acyp1, Adam11, Adap2,
Adarb1, Adgrf5, Adgrg2, Adgrl1, Adh1c, Adh4, Adh7, Adhfe1, Adipor2, Adora2b, Adtrp, Aebp2, Afm, Agmat, Agmo, Agpat3, Agxt, Aida, Aifm2, Aig1, Aimp2, Ak6, Akr1b1, Akr1b15, Akr1b7,
Akr1c19, Akr1c3, Akr1c8, Akr1d1, Akr7a3, Aldh1a1, Aldh1b1, Aldh1l2, Aldh2, Aldh5a1, Aldh7a1, ALDR5, Alg12, Alg14, Alg8, Alg9, Alkbh2, Alox15, AMD2, Amigo1, Amn1, Amot, Angptl3, Ankhd1, Ankrd10,
Ano7, Anp32b, Anp32e, Anpep, Anxa2, Anxa5, Anxa7, Dao, Aox1, Ap1g1, Apba3, Apbb3, Apex1, Apln, Aplnr, Aplp1, Aplp2, Apoa2, Apoa4, Apoc2, Apoc3, Apol7a, Apom, Apon, App,
Appl1, Aqp7, Arap1, Arap2, Arf5, Por, Arhgap11a, Arhgap23, Arhgef17, Arl6, Arl8b, Arpp19, Arsb, Arsk, Asah1, Asb5, Asf1a, Asf1b, Asgr1, Asgr2, Asns, Aspdh, Aspg, Asph, Aspm,
Asrgl1, Atad2, Tat, Atf6, Atf7ip, Atg13, Atp11a, Atp2a2, Atp5if1, Atp6v1d, Atp8b1, Atr, Atrn, Atrnl1, Atxn1l, Atxn7l1, Aup1, Aurka, Aurkb, Avil, Azin1, B2m, B4galt5, Babam1, Bag3,
Basp1, Bbox1, Bbs2, Bckdk, Bcl2l11, Bcl6, Bcl7c, Bclaf1, Bdh1, Bex2, Bex3, Bex4, Bicd2, Birc5, Blm, Bmf, Bmp4, Bmp8a, Bnip3, Bola2, Borcs8, Bphl, Bri3bp, Btg3, Bub1,
Bub1b, Bud23, C10h17orf58, C1qbp, C1qtnf1, C1rl, C2cd2, C2cd2l, C5h1orf50, C8g, C8h11orf65, Ca2, Ca3, Ca5a, Cabcoco1, Calcrl, Calu, Cant1, Capn2, Caprin1, Caprin2, Cavin2, CBM2, Cbx1, Cbx5,
Ccdc34, Ccl24, Ccl5, Ccl6, Ccna2, Ccnb1, Ccnb2, Ccnd1, Ccne1, Ccne2, Ccng1, Ccr1, Ccr5, Cct2, Cct5, Cct6a, Cct7, Cct8, Cd14, Cd276, Cd46, Cd53, Cd59b, Cd74, Cd9,
Cdc20, Cdc42, Cdc42ep5, Cdc45, Cdc50b, Cdca2, Cdca3, Cdca5l1, Cdca7, Cdca8, Cdh15, Cdh17, Cdip1, Cdkl2, Cdkn2c, Cdkn2d, Cdkn3, Cdt1, Cdv3, Cela1, Cenpe, Cenpf, Cenpk, Cenpl, Cenpm,
Cenpn, Cenpq, Cenpt, Cenpw, Cep170, Cep57, Cep57l1, Cep76, Cers6, Cfhr4, Cgref1, Chaf1a, Chaf1b, Chchd5, Chchd6, Chd1l, Chd3, Chdh, Chek1, Chek2, Chka, Chmp4c, Chpf, Chpt1, Ciao2b,
Cidea, Cisd2, Cisd3, Cited2, Cks2, Clasp1, Clcn3, Clcn5, Cldn10, Cldn25, Cldn3, Clec14a, Clec4f, Cmss1, Cmtm6, Cmtm8, Cmya5, Cnih4, Cnn3, Coa3, Col22a1, Comp, Comtd1, Cops7a, Copz2,
Coq10a, Coq5, Coq8a, Corin, Cox6a2, Cpa2, Cpd, Cpe, Cpq, Cpsf6, Cpt2, Crat, Crebzf, Creld1, Creld2, Crem, Cryab, Crybg2, Cryl1, Crym, Csgalnact1, Csrp1, Csrp2, Cstf3, Ctnna2,
Ctps1, Ctps2, Ctr9, Ctsl, Ctss, Cux2, Cxadr, Cxcl1, Cxcl12, Cxcl13, Cxcl9, Cyb5r3, Cybb, Cyfip2, Cyp17a1, Cyp1a1, Cyp20a1, Cyp26a1, Cyp26b1, Cyp2a1, Cyp2a2, Cyp2c13, Cyp2d3, Cyp2d4, Cyp2f4,
Cyp2j4, Cyp2t1, Cyp2u1, Cyp3a18, Cyp3a2, Cyp4a1, Cyp4a3, Cyp4b1, Cyp4f1, Cyp4v3, Cyp7a1, Cyp8b1, Cystm1, Cytip, Dab1, Dact2, Dad1, Dapk1, Dcn, Dctd, Dctpp1, Dcun1d4, Dcxr, Ddias, Ddit4,
Ddost, Ddx21, Ddx39a, Degs1, Dennd2a, Depdc1, Dgkq, Dguok, Dhdds, Dhodh, Dhrs7b, Dhtkd1, Dhx58, Dhx8, Dhx9, Dimt1, Dipk1a, Dlgap1, Dlgap5, Dmgdh, Dmtn, Dnaja1, Dnajb11, Dnajb9, Dnajc10,
Dnajc15, Dnajc3, Dnajc5, Dnajc9, Dnase2b, Dnlz, Dnph1, Dock10, Dock11, Dpcd, Dph3, Dph5, Dpp8, Dpt, Dpyd, Dpys, Dsc2, Dscc1, Dsg2, Dsn1, Dstl1, Dtd1, Dtl, Dtymk, Duoxa1,
Dus2, Dusp1, Dut, Dync2h1, DYNLT1A, Dynlt2b, E2f1, E2f5, E2f8, Ebpl, Ece1, Ech1, Eci1, Ect2, Edem2, Eef1b2, Eef1d, Eef1e1, Eef1g, Eef2, Efna5, Eftud2, Ehbp1, Lbp, Eid2,
Eif1ax, Eif2a, Eif2b2, Eif2b3, Eif2d, Eif2s3, Eif3b, Eif3f, Eif3g, Eif3i, Eif3k, Eif3m, Eif4b, Eif4ebp1, Eif4ebp2, Eif5a, Elapor1, Elof1, Elovl1, Elovl5, Elovl6, Elp5, Enc1, Eng, Enpp1,
Enpp2, Entpd5, Epcam, Ephx1, Ephx2, Epm2aip1, Erg28, Ergic2, Erh, Eri2, Erlec1, Ermp1, Ero1a, Erp29, Errfi1, Esco2, Espl1, Esyt1, Etfbkmt, Ethe1, Eva1a, Evi2b, Exoc3l2, Exog, Exosc8,
Extl1, Ezh2, F12, Faap20, Fabp12, Fabp2, Fabp4, Fads2, Fads3, Fahd1, Fahd2a, Fam110a, Fam117b, Fam13c, Fam149a, Fam151b, Fam174c, Fam3c, Fam72a, Fam89a, Fancb, Fancd2, Far1, Fbxl5, Fbxo30,
Fbxw7, Fcgr1a, Fcna, Fdft1, Fdps, Fdx2, Fen1, Fetub, Fgd2, Fgf1, Fgfr4, Fggy, Fgl2, Fgr, Fhit, Filip1l, Fkbp11, Flvcr2, Fmo1, Fmo3, Fmo5, Fndc4, Fnip1, Foxa3, Foxh1,
Foxm1, Fpgs, Frk, Ftcd, Fxyd1, G0s2, Gadd45a, Gar1, Gart, Gas2l3, Gas5, Gbp7, Gckr, Gclc, Gclm, Gemin8, Get1, Get3, Gfra1, Gfra3, Gga2, Ggct, Ggh, Ggt1, Ggta1,
Gins1, Gins4, Gldc, Glrx, Glrx2, Glrx3, Gls2, Glt8d1, Glyatl2, GM10698, GM11808, GM15772, GM20498, Gm2a, GM4961, GM50478, GM9833, Gmds, Gmnn, Gnai3, Gnat3, Gnb1, Gnmt, Got1, Gpat4,
Gpatch4, Gpld1, Gpnmb, Gpr180, Gpr19, Gpx2, Gramd2b, Grb10, Gsr, Gss, Gstm1, Gsta3, Gsta4, Gstm3, Gstm4, Gstm7, Gsto1, Gstp1, Gstt3, Gstz1, Gtf3a, Gtse1, Gucy1b2, Gucy2c, Gucy2g, Guk1,
Gulo, Gyg1, Gzma, H19, H1f0, H2al2l, H2ax, H2az1, Hacl1, Hadhb, Hao1, Hao2, Hat1, Haus4, Haus6, Haus7, Hdac2, Hdc, Hdhd2, Heatr1, Heca, Helz2, Hes6, Hexb, Hexim1,
Hgh1, Hid1, Hikeshi, Hint2, Hirip3, Hlcs, Hltf, Hm13, Hmgcr, Hmgn3, Hmmr, Hnf4a, Hnrnpa1, Hnrnpa3, Hpf1, Hprt1, Hscb, Hsd11b1, Hsd11b2, Hsd17b10, Hsd17b2, Hsd17b7, Hsd3b7, Hsdl2, Hsf4,
Hsp90b1, Hspa1a, Hspa4l, Hspb1, Htatip2, Htra2, Hyal3, Hycc2, Hyou1, Ica1, Icoslg, Id1, Idi1, Ier5, Ifgga2l1, Ifi27l2a, Ifih1, Ifnar2, Ifrd2, Ift172, Ift25, Ift27, Ift80, Ift81, Igf2bp3,
Igf2r, Igfals, Igfbp2, Igg-2a, Igll2, Ikbip, Il17ra, Il18, Il1a, Il6r, Il6st, Impdh2, Inhba, Inhbc, Inhbe, Inmt, Ino80c, Inpp1, Insig2, Ipo11, Ipo4, Ipo5, Ipo7, Ipp, Iqgap3,
Irak1, Irs2, Irs3, Irx1, Isyna1, Itga6, Itgb1, Itgb3bp, Itih1, Ivd, Jagn1, Jam2, Jchain, Josd2, Jpt1, Jpt2, Jun, Kdelr3, Kdm5b, Kdr, Khk, Kiaa0040, Kif11, Kif18a, Kif18b,
Kif20a, Kif20b, Kif21a, Kif22, Kif23, Kif3a, Kifc1, KIS2, Klf11, Klf6, Klhl24, Klhl25, Kmo, Knstrn, Kntc1, Kpnb1, Krt18, Krt87, Kynu, L3hypdh, L3mbtl2, L3mbtl3, Lama2, Lama3, Lamp2,
Lancl1, Laptm5, Lcn2, Cdk1, Ldhd, Lepr, Lgals1, Lgals2, Lgals3, Lgsn, Lhfpl2, Lig1, Lin7a, Lin9, Lipc, Lmnb1, LOC100366216, LOC100909491, LOC100910237, LOC100910973, LOC100911030, LOC100911627, LOC100911946, LOC100912002, LOC100912167,
LOC100912602, LOC102546766, LOC102546784, LOC102547700, LOC102549726, LOC102550606, LOC102550824, LOC102551211, LOC102552369, LOC102553824, LOC102554026, LOC102554796, LOC102557498, LOC103690347, LOC134484068, LOC501038, Lox, Lpl, Lrg1, Lrp2, Lrp3, Lrp5, Lrrc51, Lrrfip1, Lrtm2,
Lsm10, Lsm2, Lsm4, Lsm8, Ltc4s, Lurap1l, Ly6e, Lyrm2, Lyrm9, Lysmd4, Lyst, Lztfl1, Mab21l3, Mab21l4, Macir, Mad1l1, Mad2l1, Maf1, Mafg, Mal2, Malsu1, Man1b1, Manba, Manea, Maob,
Map1lc3a, Map4k4, Mapkapk2, Mat2a, Mavs, Mbtd1, Mbtps2, Mcee, Mcf2l, MCHM2, Mcm3, Mcm4, Mcm5, Mcm6, Mcm7, Mcm8, Mcoln2, Mcrip2, Mdc1, Mdm2, Mdp1, Me1, Me3, Med29, Melk,
Mesd, Mest, Mettl15, Mfsd12, Mfsd2a, Mgat2, Mgme1, Mgmt, Mgst2, Mgst3, Mid1ip1, Mindy2, Mios, Miox, Mis18a, Mix23, Mki67, Mkrn1, Mlec, Mlxipl, Mmd2, Mmp12, Mms22l, Mmut, Mnd1,
Morc4, Morf4l2, Mpeg1, Mpi, Mrc1, Mreg, Mro, Mrpl12, Mrpl17, Mrpl21, Mrpl23, Mrpl24, Mrpl38, Mrpl49, Mrps18b, Mrps27, Mrps28, Mrps33, Mrrf, Mrto4, Ms4a6a, Msh3, Msmo1, Mt2, Mtap,
Mthfd1, Mtmr12, Mtmr7, Mturn, Mup4l1, MUP8, Mvd, Mvk, Mxd3, Myadm, Mybl1, Myh10, Myl12a, Myo1b, Myo1c, Myo5a, Myo5b, Naa10, Nagk, Nampt, Nans, Nap1l1, Nasp, Nat2, Nat8,
Nbn, Ncapd2, Ncaph, Ncaph2, Nceh1, Nckap1l, Ndc1, Ndrg2, Ndufaf4, Ndufaf7, Nectin2, Nectin3, Nedd4l, Negr1, Neu2, Neurl3, Nfe2l1, Nfia, Nfu1, Nhej1, Nherf2, Nid2, Nid2-ps16, Nipal2, Nlk,
Nme2, Nme6, Nnmt, Noct, Nol3, Nolc1, Nomo1, Nop16, Nop56, Nox4, Npas2, Npdc1, Nphp1, Nr0b2, Nr1i3, Nr3c1, Nrep, Nrg1, Nsd3, Nsmce2, Nsun2, Nt5dc2, Nucb2, Nucleolin, Nudcd1,
Nudcd2, Nudt5, Nuf2, Numb, Nup155, Nup205, Nup35, Nup43, Nup85, Nup93, Nupr1, Nus1, Nusap1, Nxpe2, Nxt1, Oaf, Obp3, Ocln, Odc1, Odf2l, Odr4, Ofd1, Ola1, Olr59, Onecut2,
Orc6, Omd, Osbpl8, Oscp1, Osgin1, Ost4, Otud1, Oxnad1, Oxsm, P2ry1, P4hb, Pa2g4, Pabpc1, Pabpc1l2a, Pabpc4, Pafah1b3, Pak1ip1, Pald1, Paox, Papss1, Papss2, Paqr7, Paqr9, Pard3, Parp9,
Parpbp, Parvb, Pbdc1, Pbk, Pcgf6, Pck2, Pclaf, Pcna, Pcsk6, Pctp, Pcyox1, Pdcl3, Pde4b, Pde7a, Pdgfrb, Pdia6, Pex11a, Pfdn4, Pfkfb1, Pgam5, Phf20, Phf6, Phf7, Phgdh, Phtf1,
Pi4k2a, Pik3c2g, Pik3r1, Pkib, Pklr, Pkp4, Pla1a, Pla2g12a, Plbd2, Plcxd2, Pld1, Pld3, Pld4, Plekhb1, Plin3, Plin5, Plk1, Plk4, Plpp2, Plpp3, Plpp5, Plvap, Pmepa1, Pmf1, Pmm1,
Pnkd, Pnp, Pnrc2, Poc1b, Pold1, Pold2, Pold4, Pole, Polg2, Rpa2, Polr1c, Polr1d, Polr1e, Polr2e, Polr3g, Popdc2, Poteml2, Ppa2, Ppard, Ppib, Ppic, Ppih, Ppil1, Ppil3, Ppl,
Ppp1r3b, Ppp2ca, Ppp2r1b, Ppp2r2a, Ppp2r2b, Ppp2r2d, Ppp2r5e, Prc1, Prelid2, Prf1, Prim1, Prim2, Prkaa1, Prkab1, Prkaca, Prkcsh, Prkcz, Prlr, Prmt3, Prmt5, Prmt7, Proc, Prodh1, Prom1, Prpf4b,
Prps1, Prrc1, Prss32, PRSS43, Prtg, Prune2, Psat1, Psip1, Psma7, Psmb10, Psmb9, Psme4, Psmg2, Psmg3, Psmg4, Pter, Ptgfrn, Ptgis, Ptgr1, Ptprb, Ptprd, Ptprm, Ptrh2, Pts, Pttg1,
Pxdc1, Pxdn, Pycr2, Pygl, Qprt, Qsox1, R3hdm2, Rab11fip5, Rab14, Rab2b, Rab30, Rab3d, Rab40b, Racgap1, Rad18, Rad23a, Ralgps2, Ranbp10, Rangap1, Rangrf, Rapgef3, Raph1, Rarres1, Rarres2, Rassf4,
Rbbp7, Rbbp8, Rbl1, Rbl2, Rbp2, Rbp7, Rcan1, Rcbtb2, Rcn1, Rdh5, Reck, Recql5, Reep3, Reep4, Reep5, Reep6, Rem2, Rexo2, Rfc2, Rfc3, Rfc4, Rfc5, Rft1, Rfwd3, Rgs16,
Rgs4, Rgs5, Rhbdf1, Rhoc, Rhot1, Rhpn2, Rida, Rig1, Ripk4, Rnd3, Rnf125, Rnf128, Rnf144b, Rnf20, Rnf39, Rnf5, Rnls, Rnpc3, Rpa3, Rpf2, Rpl11, Rpl12, Rpl13a, Rpl14, Rpl18,
Rpl18a, Rpl19, Rpl22, Rpl23, Rpl23a, Rpl24, Rpl27, Rpl27a, RPL31-PS25, Rpl34, Rpl35, Rpl37a, Rpl4, Rpl6, Rpl7, Rplp0, Rplp2, Rps11, Rps15, Rps15a, Rps16, Rps2-ps10, Rps23, Rps24, Rps3,
RPS3A1, RPS4L, Rps5, Rps8, Rpusd4, Rad1, Rrm1, RT1-CE5, RT1-Da, RT1-Db1, RT1-S3, Rtn4, Rtp3, Rwdd3, S100a10, S100a11, S100a16, S100a8, S100a9, S1pr1, Sack1d, Sall1, Samm50, Sapcd2, Saraf,
Sass6, Sat2, Saxo6, Scamp4, Scamp5, Scarb2, Scd, Sdc2, Sdcbp, Sdf2l1, Sdr39u1, Sds, Sebox, Sec11a, Sec11c, Sec22b, Sec61a1, Sec61b, Selenoh, Selenok, Selenom, Selenos, Selenow, Sema3c, Sepsecs,
Sergef, Serpina11, Serpina3l, Serpina3m, Serpina4, Serpina6, Serpina7, Serpinb9, Sesn2, Setd4, Sez6, Sf3b5, Sfpq, Sfrp1, Sgk1, Sgo1, Sh3bgrl2, Sh3glb1, Shb, Shc4, Shcbp1, Shpk, Shroom1, Sik2, Simc1,
Siral2, Siva1, Ska1, Ska3, Skil, Slbp, Slc10a2, Slc12a8, Slc13a4, Slc13a5, Slc16a10, Slc16a7, Slc17a1, Slc17a2, Slc17a3, Slc17a4, Slc19a2, Slc1a2, Slc20a1, Slc20a2, Slc22a25, Slc22a30, Slc22a4, Slc22a5, Slc22a7,
Slc22a8, Slc23a2, Slc25a13, Slc25a21, Slc25a23, Slc25a24, Slc25a25, Slc25a28, Slc25a33, Slc25a39, Slc25a48, Slc26a1, Slc29a1, Slc2a5, Slc30a7, Slc31a2, Slc35b1, Slc35d2, Slc35e3, Slc37a4, Slc38a2, Slc38a3, Slc39a10, Slc39a11, Slc39a14,
Slc3a2, Ca1, Slc40a1, Slc41a2, Slc43a1, Slc46a1, Slc48a1, Slc4a4, Slc66a3, Slc6a6, Slc9d1, Slco1a4, Slco1a6, Slco1b2, Slco2a1, Slco2b1, Slco3a1, Slfn2, Slfn3, Slfn5, Smarca2, Smc2, Smc4, Smim14, Smim22, Smim24,
Smim8, Smpd4, Smpdl3b, SMS-PS, Smtnl2, Snapc3, Snrpa, Snrpa1, Snrpb, Snrpd2, Snrpd3, Snrpe, Snrpf, Snx10, Snx11, Snx14, Sod3, Xdh, Sorl1, Spa17, Spag5, Spc24, Spc25, Spdl1, Spink1,
Spsb4, Sqle, Sqstm1, Srd5a3, Srgn, Sri, Srsf10, Srsf6, Srxn1, Ssr1, Ssr2, Ssr3, Ssr4, Ssrp1, Ssx2ip, St3gal1, St6gal1, St8sia1, St8sia3, Stab1, Stac3, Stard5, Stat1, Stat2, Stat3,
Stat5b, Stau2, Stbd1, Steap4, Stfa2l2, Stil, Stk4, Stn1, Stt3a, Stx18, Styxl1, Sult1a1, Sult1c2a, Sult1c3, Sult1e1, Sult2a2, Sult2a6, Sun2, Suox, Syap1, Syf2, Syne2, Tacc3, Taf11l1, Taf1d,
Tagln, Tamm41, Tardbp, Tax1bp3, Tbc1d31, Tbccd1, Tceal9, Tcf19, Tcf21, TCPM1, Tdp1, Tek, Tent2, Tent5a, Tent5c, Tex264, Tfcp2, Tfec, Tfpi, Tfrc, Tgoln2, Thg1l, Thnsl1, Thoc5, Thop1,
Thrsp, Thumpd1, Thyn1, Timcc, Timeless, Timm10b, Timm21, Timm8a1, Timp3, Tinf2, Tk1, Tkfc, Tm7sf3, Tm9sf3, Tma16, Tmed3, Tmed4, Tmem109, Tmem11, Tmem120a, Tmem131, Tmem147, Tmem14a, Tmem150c, Tmem163,
Tmem184c, Tmem209, Tmem218, Tmem248, Tmem252, Tmem258, Tmem268, Tmem50b, Tmem64, Tmem97, Tmem98, Tmsb15a, Tmt1b, Tmtc1, Tnfaip8l1, Tnfsf13, Tnik, Tnpo1, Tom1l2, Tomm20, Tomm5, Tomm70, Top2a, Topbp1, Tox3,
Tp53inp1, Tp53inp2, Tpd52, Tpst1, Trak1, Trhde, Trib1, Trim2, Trim24, Trim37, Trim5, Trim59, Trmt10a, Trmt10b, Trub1, Tsc22d1, Tsc22d2, Tsc22d3, Tspan12, Tspan8, Tspo, Tspyl4, Tsr1, Tssc4, Tsx,
Ttc17, Ttc32, Ttc38, Ttc8, Ttk, Tubb4b, Tubb5, Tubb6, Tubgcp2, Tusc3, Twnk, Txndc12, Txnip, Txnrd1, Tyms, Uba5, Uba7, Ubac1, Ubash3a, Ube2c, Ube2t, Ubn1, Ubqln2, Ubxn8, Ufl1,
Ugdh, Uggt1, Ugt2a1, Ugt2b, Ugt2b1, Ugt2b34, Ugt2b34l1, Ugt2b7, Uhrf1, Umps, Unc5cl, Upb1, Uqcc5, Urad, Uri1, Uroc1, Usp38, Utp25, Uxs1, Vamp7, Vdac2, Vegfb, Vldlr, Vnn1, Vps13b,
Vps13c, Vps36, Vrk1, Vwa8, Wars1, Wdfy2, Wdr18, Wdtc1, Wee1, Wwc3, Xiap, Xk, Xkr5, Xkr8, Xpnpep2, Xpo1, Xpo4, Xrcc2, Xrcc4, Xrcc5, Xtbd1, Xylt2, Yars2, Ybx3, Yeats4,
Ywhah, Ywhaq-ps1, Zbtb20, Zbtb38, Zdhhc2, Zdhhc23, Zfas1, Zfp189, Zfp266, Zfp354a, Zfp367, Zfp593, Zfp664, Zfp68, Zfp703, Zfp704, Zfp90, Zhx2, Zmiz2, ZNF638, Zng1a, Znrf1, Zpr1, Zscan5b, Zwilch,
Zwint, Zzz3
